resveratrol DB02709 human GSE41168 sample 3494
Homo sapiens, Enrichr library Drug Perturbations from GEO

Study: GSE41168
Set type: genes differentially expressed after treatment with a drug or compound
Resource: http://www.ncbi.nlm.nih.gov/geo/

Up-regulated or higher (336):
MAFF LOC100130705 MIR503HG GZMA FCGR2B PLCB3 HLA-DQA1 TUBB6 EOGT AGT SLC22A4 PRPH2 DBNDD1 GPR34 SRXN1 PLIN1 SPIN4 LINC00844 TYROBP CTXN3 WEE2-AS1 LIN52 PCDHGA4 CYP4B1 ANAPC10
ZNF667-AS1 NCALD LOC286178 ICAM5 DDN CRISPLD2 SCAMP1-AS1 LINC00467 ANKRD1 DLK2 LOC100506699 RPP38 H2AC19 PDGFRL IL32 LOC150051 BMX LOC100233156 CFAP36 LTBP1 LOC654342 HTRA1 HLA-DRB4 ASB9 TCEAL2
TNMD PRKAR2B GGH LOC729162 TTLL11 ZFAND2B PANX1 NEIL2 SEMA3B ZNF112 ECSCR PYCARD SFRP2 ERN1 EID2B DCLK1 CYTIP C1orf105 LTBP2 THBD P2RX7 SEPTIN7P2 PNMA8A LOC100506718 ARPIN
METTL21C DPP10-AS1 SLPI LOC145474 LXN TMEM200A TRBV27 PEX6 THBS2 TMEM79 CRISPLD1 CD38 TNFRSF12A RND3 LOC100506563 SERPINA3 SMAGP UBTD2 MAOA CAPG CLIP2 KCNJ8 LINC00951 OGN MS4A7
C1QTNF9 COL5A2 TPO LOC100132352 STING1 IMPACT GPR137B EGR3 LRRN1 MYO1A STAM-DT PPP1R14A PLAC8 ADIPOQ GPR183 RNF217 EPX INTS2 LOC100508797 IL18 ADH1C KTI12 LOC100272216 RERG SSTR5
KRT18 EGR1 NTS RIIAD1 SLC38A4 PTENP1 LOC100506090 LOC100129361 HIF1A LOC100507168 EGR2 XPNPEP2 MINDY3 OR7E47P PIERCE2 LOC100509139 CD99 THBS4 CRY1 LDHA LINC00623 ANGPTL1 LOC643733 NUDT11 RPS4Y1
GDA EPHX2 CYP20A1 CCL14 CHIC2 PKN3 TMEM14A PDGFRB CPPED1 PKDREJ MOB3A PLP1 ARMCX6 CCN5 PDE4DIP LOC101929662 LY75 CTHRC1 ACKR4 CASP4 BAMBI PLA2G4A SNX7 ELN LOC100507263
SLC22A1 C14ORF181 COMP ASB11 RAB10 FZD10 GUSBP15 PTPN20 BEX5 GRB14 CPA3 ELMO1 MYH3 HS6ST2 RNF182 CYFIP1 PINX1 TSPYL5 GOLGA2P7 SVOPL ITGB7 NFIL3 FIBIN DACT1 P2RY14
COL1A1 CALCRL CCN2 STPG4 DRC4 CTSC HYMAI MYO1B HPGDS EDNRB PLAGL1 LOC101927587 GDPD3 RHBDF2 PLAUR LDHC AMIGO2 FAM162B TNC LRRC17 ZNF512 FGF7P3 LOC100510649 BASP1 MMRN1
HAR1A MAN2A1 MIR4435-2HG ARL4A FRMD6 IGSF6 COX4I2 ZMYM1 CCL21 PRRX1 ZNF711 SCD IGFBP2 TMSB15A PHYHIP AMDHD1 TMEM70 RTN4RL1 HSPB9 CPAMD8 ANKRD6 TRIM68 GCH1 LOC100507455 DPT
CD14 C1QTNF5 KCNA5 GAL3ST4 LRFN1 ADAMTS1 LOC100288798 SLC7A5P1 LOC154761 CRYZ OLFML2B KLHL2 LINC00339 BEX4 MYH8 IL6 CTF1 LINC01169 MFAP4 COL3A1 ASPN TNFAIP6 ALG6 TPBG TRIP4
TMEM217 ANXA2P1 ARHGAP36 LOC151121 ITLN1 NAIP LRRC61 CNN1 GDF10 EEIG2 SLC22A15 ISL1 POSTN EFNA1 LOC101929089 CD302 TMSB15B DNM3OS PRR15 DDIT4L HERC2P9 EVI2A SPARC COL1A2 GSDMD
MIR503 ADM LINC00174 GCNT2 LOC283861 LOC100507281 FGF2 MYF5 LOC100506870 NAP1L3 CARD6 UGDH SLC16A4 EXTL2 GADD45A DCST2 CHI3L2 PTX3 CD160 FRZB KBTBD8 CCN3 FKBP5 CRYGD FAM194C
ZNF510 FNDC1 PPIL4 C1QTNF2 LOC340340 MEN1 NMB SGCE LOC100506395 FOSB MS4A8

Down-regulated or lower (264):
POLR2J2, ACTN3, MIR30C2, GSTT2, GABPB1-IT1, LOC283737, LOC101927623, ARRDC3, LINC00705, GNAL, NEK10, HBD, DNAJC17, SH3RF3, LOC100134445, LEP, GTF2F2, ADAMTS14, XPO4, ASAP1-IT2, ACVR1, PDK4, ZNF563, OLFM1, RGS3,
TACC3, MRAS, DPAGT1, MYH1, MIR101-1, LRRC23, BCLAF3, ARSA, LOC153682, MYH7B, KLLN, PFKFB3, ZNF565, IKZF4, MUC20, VHRT, COPG2IT1, CPVL, HPN, LOC494150, OSCP1, OR5V1, MYL6B, LOC339666, TRIM17,
ATP12A, KCNJ2, HRCT1, KBTBD7, NOD2, LGI1, LRRC2, KCNJ12, OVOS2P, PTGDS, LOC100286925, NR0B2, HBM, LOC100505614, LINC00537, IER5, FRAT1, BEST3, PEX39, LACTB2, KLHL24, PRLH, ARRDC2, LY6E, CALML6,
SMIM22, SLC44A5, MRLN, MATN2, IGSF11, RHPN1-AS1, CIMIP2B, HSPB6, CCNP, SLC47A1, AGO3, LOC100288685, DDIT4, C6orf163, SEBOX, SDHAF4, KRT77, CENPS, GUCY2D, MYF6, HBE1, SNED1, GLT1D1, NUDT2, ELOVL7,
HYKK, SECISBP2, CCZ1B, LOC100293160, TMEM86B, CES5A, GRAMD1C, FBXO32, ARNT2, TMEM35A, SNORD89, GADD45G, LOC285095, ST6GALNAC2, LINC01091, AMH, LOC100130815, MPV17L, LOC102723661, SLAIN1, FNBP4, GARIN1A, SLC16A7, ALOX12P2, APEX2,
NMRK2, MYH4, EXOSC7, RPL13P5, MYLK4, CRCT1, ZNF14, LENG8, MYBPC2, HLA-DQB1, MLXIPL, IGFN1, OMG, FAM3D, ERAP2, NTF3, CPA4, UBE2QL1, F8A1, LOC100420758, RETREG1, SLC38A11, ATP1B1, FKRP, ENOSF1,
ACADL, GREM2, LRRC3B, GTF2H2B, TAL2, FCGR3B, PLGLB1, LINC02145, ABHD11, VEGFD, TPPP3, TOGARAM2, LOC100506501, HSBP1L1, FAM238C, ZFAND2A, APOD, CHURC1, ASB5, HCG11, CIDEA, HBG2, PLEKHA1, NXF2, ADAM21,
SH2D1B, SLC19A2, SLC16A3, NHERF2, PRR12, CISH, ATPSCKMT, H2BC7, MYH13, MIR570HG, COL9A3, SCUBE2, SECISBP2L, ANKRD2, RBM4B, AQP7, CXCL10, IRX3, RIOX1, APCDD1, KRT82, ATP1A2, RBP7, PITX2, ZDHHC11,
EGF, APBB1, LRP1B, SDHAP2, PEX12, CEBPD, MPV17, RPUSD1, NINJ2, RGS18, DDX17, POMZP3, PCYOX1L, CCDC178, EN1, TMEM132C, PGAM2, LOC100507642, TECRL, TRAF2, GPAT3, APCDD1L, LOC100506480, LOC100507374, ITGB3BP,
OSR2, ZFP3, THOP1, PPP1R3A, STAG3L2, GALNT12, DZIP3, KANK4, MMP23B, KRTAP2-4, LINC00886, GTF2IRD1, LOC100506476, LOC100510546, SYNJ2BP, NUDT19, EGFL6, LRRC52, PPBP, CCDC77, YBX1P2, SLC16A9, TPRG1, HBA1, LINC01348,
ALDH8A1, TRIM63, ERAL1, TMUB2, INHA, LOC283914, ERMARD, PHYHD1, IRS1, UCP3, TTC32, KIR3DL3, PHOSPHO2, FURIN
